# compe

Organism: Homo sapiens
Source: Harmonizome dataset LINCS L1000 CMAP Chemical Perturbation Consensus Signatures
Set type: small molecule perturbation
Association: gene-small molecule associations by differential expression of gene following small molecule perturbation
Measurement: gene expression by L1000 assay

Decreased expression (2):
HES1, CXCR4
